Organism: Homo sapiens
Source: Harmonizome dataset LINCS L1000 CMAP Signatures of Differentially Expressed Genes for Small Molecules
Set type: small molecule perturbation
Association: gene-small molecule associations by differential expression of gene following small molecule perturbation
Measurement: gene expression by L1000 assay

Increased expression (50):
SULF1 1060P11.3 CAST CCL5 SEL1L3 RGCC XIST YWHAE SNX7 TGFB1I1 CALR IGL TNFRSF17 IGHM CTBP2 ARNT2 IGHD ANKRD10 IGKC IGLJ3 IGKV4-1 ITM2C CORO1A NPTX2 CD44
ZNF395 POSTN CLCA4 IGKV1-5 JCHAIN SCGB2A1 CCL20 DUSP5 GDPD5 COL11A1 SLC5A3 MZB1 CP ADAMDEC1 MAFF THBS2 HYOU1 TIMP3 SELENOP CITED2 VEGFA RAB38 KRT19 HSPA13 MRPS16

Decreased expression (40):
- AKAP12 (A-kinase anchoring protein 12)
- ALDH1A1 (aldehyde dehydrogenase 1 family member A1)
- ATP1B3 (ATPase Na+/K+ transporting subunit beta 3)
- CEACAM6 (CEA cell adhesion molecule 6)
- CLDN18 (claudin 18)
- CRISP3 (cysteine rich secretory protein 3)
- CSTA (cystatin A)
- CXCL5 (C-X-C motif chemokine ligand 5)
- CXCL8 (C-X-C motif chemokine ligand 8)
- CYP1B1 (cytochrome P450 family 1 subfamily B member 1)
- DEPTOR (DEP domain containing MTOR interacting protein)
- EFEMP1 (EGF-like fibulin extracellular matrix protein 1)
- F5 (coagulation factor V)
- FBP1 (fructose-bisphosphatase 1)
- GNG11 (G protein subunit gamma 11)
- HOMER1 (homer scaffold protein 1)
- IGFBP6 (insulin like growth factor binding protein 6)
- KRT14 (keratin 14)
- LTF (lactotransferrin)
- MAN1C1 (mannosidase alpha class 1C member 1)
- MEGF9 (multiple EGF like domains 9)
- MGP (matrix Gla protein)
- NFIB (nuclear factor I B)
- NPY1R (neuropeptide Y receptor Y1)
- NRN1 (neuritin 1)
- OXA1L (OXA1L mitochondrial inner membrane insertase)
- PHKA1 (phosphorylase kinase regulatory subunit alpha 1)
- PLBD1 (phospholipase B domain containing 1)
- RET (ret proto-oncogene)
- SERPINA3 (serpin family A member 3)
- SFRP1 (secreted frizzled related protein 1)
- SKAP2 (src kinase associated phosphoprotein 2)
- SLC19A2 (solute carrier family 19 member 2)
- SLC27A2 (solute carrier family 27 member 2)
- STEAP3 (STEAP3 metalloreductase)
- TBX2 (T-box transcription factor 2)
- TCN1 (transcobalamin 1)
- TGFBI (transforming growth factor beta induced)
- TSPAN8 (tetraspanin 8)
- TSPYL5 (TSPY like 5)

Gene set: BRD-K54330070_-666_MCF7_6.0_h_10.0_um
